Organism: Homo sapiens
Source: Enrichr library Old CMAP
Set type: genes differentially expressed after treatment with a drug or compound
Resource: http://www.broadinstitute.org/cmap/

Up-regulated or higher (100):
- MAPRE3 (microtubule associated protein RP/EB family member 3)
- TTLL1 (TTL family tubulin polyglutamylase complex subunit L1)
- MCTP1 (multiple C2 and transmembrane domain containing 1)
- TRIM3 (tripartite motif containing 3)
- FADS3 (fatty acid desaturase 3)
- BAIAP3 (BAI1 associated protein 3)
- ARNT (aryl hydrocarbon receptor nuclear translocator)
- GEM (GTP binding protein overexpressed in skeletal muscle)
- PLCB1 (phospholipase C beta 1)
- DMXL2 (Dmx like 2)
- SEMA4G (semaphorin 4G)
- S100A9 (S100 calcium binding protein A9)
- FSHB (follicle stimulating hormone subunit beta)
- PDE6B (phosphodiesterase 6B)
- SLC24A1 (solute carrier family 24 member 1)
- CYTH1 (cytohesin 1)
- CYP2A7 (cytochrome P450 family 2 subfamily A member 7)
- TRIM5 (tripartite motif containing 5)
- DTNA (dystrobrevin alpha)
- KPLCE (KPRP N-terminal and LCE C-terminal like protein)
- KLHL24 (kelch like family member 24)
- CYP2C8 (cytochrome P450 family 2 subfamily C member 8)
- CGA (glycoprotein hormones, alpha polypeptide)
- IFIT1 (interferon induced protein with tetratricopeptide repeats 1)
- PCDH11Y (protocadherin 11 Y-linked)
- GRK4 (G protein-coupled receptor kinase 4)
- PGAP1 (post-GPI attachment to proteins inositol deacylase 1)
- USB1 (U6 snRNA biogenesis phosphodiesterase 1)
- ZNF76 (zinc finger protein 76)
- SEC14L2 (SEC14 like lipid binding 2)
- REC8 (REC8 meiotic cohesin complex component)
- IFNA14 (interferon alpha 14)
- VWA5A (von Willebrand factor A domain containing 5A)
- PDGFB (platelet derived growth factor subunit B)
- EPHB2 (EPH receptor B2)
- ZZEF1 (zinc finger ZZ-type and EF-hand domain containing 1)
- IL17RC (interleukin 17 receptor C)
- SYT5 (synaptotagmin 5)
- OR2F1 (olfactory receptor family 2 subfamily F member 1)
- DRD2 (dopamine receptor D2)
- RHBDD3 (rhomboid domain containing 3)
- KDM4C (lysine demethylase 4C)
- SUGP1 (SURP and G-patch domain containing 1)
- S100A8 (S100 calcium binding protein A8)
- FBXW10B (F-box and WD repeat domain containing 10B)
- SLC6A8 (solute carrier family 6 member 8)
- TYRO3 (TYRO3 protein tyrosine kinase)
- C1QTNF3 (C1q and TNF related 3)
- BTF3P11 (basic transcription factor 3 pseudogene 11)
- PRR5 (proline rich 5)
- MAPK7 (mitogen-activated protein kinase 7)
- PURA (purine rich element binding protein A)
- MSX2 (msh homeobox 2)
- GABBR2 (gamma-aminobutyric acid type B receptor subunit 2)
- F2R (coagulation factor II thrombin receptor)
- DENND5B (DENN domain containing 5B)
- CYP2C9 (cytochrome P450 family 2 subfamily C member 9)
- RASA3 (RAS p21 protein activator 3)
- LRRFIP1 (LRR binding FLII interacting protein 1)
- MAPK8IP3 (mitogen-activated protein kinase 8 interacting protein 3)
- WSB1 (WD repeat and SOCS box containing 1)
- IRF5 (interferon regulatory factor 5)
- HTR1E (5-hydroxytryptamine receptor 1E)
- LY6G6C (lymphocyte antigen 6 family member G6C)
- IGHG1 (immunoglobulin heavy constant gamma 1 (G1m marker))
- CFHR4 (complement factor H related 4)
- TRPM2 (transient receptor potential cation channel subfamily M member 2)
- PAK4 (p21 (RAC1) activated kinase 4)
- RAB3B (RAB3B, member RAS oncogene family)
- ITGA3 (integrin subunit alpha 3)
- ANGEL2 (angel homolog 2)
- PRLR (prolactin receptor)
- IFT27 (intraflagellar transport 27)
- RIN3 (Ras and Rab interactor 3)
- UBE3A (ubiquitin protein ligase E3A)
- RCBTB2 (RCC1 and BTB domain containing protein 2)
- RHOBTB2 (Rho related BTB domain containing 2)
- NDST1 (N-deacetylase and N-sulfotransferase 1)
- C11orf16 (chromosome 11 open reading frame 16)
- BDKRB2 (bradykinin receptor B2)
- PLAUR (plasminogen activator, urokinase receptor)
- CEACAM6 (CEA cell adhesion molecule 6)
- CRYBG2 (crystallin beta-gamma domain containing 2)
- ZNF235 (zinc finger protein 235)
- KDM6A (lysine demethylase 6A)
- LPCAT3 (lysophosphatidylcholine acyltransferase 3)
- DPF1 (double PHD fingers 1)
- TAPBP (TAP binding protein)
- PML (PML nuclear body scaffold)
- NUP214 (nucleoporin 214)
- WLS (Wnt ligand secretion mediator)
- DOCK6 (dedicator of cytokinesis 6)
- PCNX1 (pecanex 1)
- TNFRSF1B (TNF receptor superfamily member 1B)
- SMPD1 (sphingomyelin phosphodiesterase 1)
- DOK4 (docking protein 4)
- VPS13B (vacuolar protein sorting 13 homolog B)
- CD58 (CD58 molecule)
- HOXA10 (homeobox A10)
- KHSRP (KH-type splicing regulatory protein)

Down-regulated or lower (100):
C14orf93, DNMT3A, CCNO, MBNL3, CYP2J2, CD83, CNGB3, UBE2L6, AP4M1, GFPT2, TOP6BL, APLP1, KLK5, GPR27, LAMB2, KREMEN2, STAG3L1, ZNF365, MGC12488, CCDC9, PDE12, ZNF304, RIMBP2, LTBP2, MFHAS1,
LOC729799, JMJD4, OVOL1, ERN2, RNASE2, DRD1, PRICKLE3, RIBC2, RTL10, DGAT1, PACS1, TAGLN3, TMEM183A, TRPV1, MAP1S, LOC150759, LOC100288941, FAM204A, TCTN2, KLF3, SNAI2, CDADC1, BMERB1, A4GALT, CDK3,
ZBED1, TMEM209, TLR5, LOC100288007, PDE8B, ZBTB48, SCN1B, LHX6, GTF2A1, HOXD11, KCNK15, STRN, PAFAH1B2, SPRR2B, WDR91, FGL1, IFT140, PLCXD1, CXXC4, GRTP1, CFAP44, TFAP4, LOC100287025, CAPN15, SERGEF,
SLC16A10, SLC2A11, RSPH14, TMOD3, STK16, LAMA3, IDI2-AS1, SND1-IT1, FER, DGKE, ADGRE5, TBX19, FURIN, SAMD9, NAG18, LPAR3, ARHGEF10L, COPS7B, BCAS1, POM121, FGF23, EMSY, ODZ3, PKD1L1-AS1, SGTA

Gene set: Trolox C-6007
